CPC006 VCAP 6H-sirolimus-10.0
Homo sapiens, Enrichr library LINCS L1000 Chem Pert

Set type: genes differentially expressed after treatment with a drug or compound
Resource: https://clue.io/

Up-regulated or higher (56):
BATF, C1orf56, JUN, ACSF2, AKR1C2, HDAC6, CLCN7, SLC30A10, DNMT3L, RFX1, CALU, C2CD5, MELK, ETV2, GTF2F1, PTK2B, SKIC2, KCNQ1, CTF1, DNTTIP2, CRY2, XK, ALOX5AP, SRC, DSG2,
APOE, STX1A, MAIP1, PLP1, CDHR1, CNKSR1, C5, CAPN10, PKP3, MNAT1, NEU2, MVB12B, NAXD, MCOLN1, SLC3A2, ADH5, CHRNG, NOTCH1, CBFA2T2, WSB1, PLXDC1, OSER1, RPA2, ERLIN1, COL4A3,
CA4, TRIM13, ASRGL1, PTPRC, MBD3, CNTN1

Down-regulated or lower (32):
FOXO1, ASF1B, XPO7, EXOC3, ARPP19, GPR65, CDK10, LIPA, CCDC25, TIMM9, ATXN2L, BTC, APOE, FKBP4, CALM1, TUBB6, NPC1, ACOX1, APOOL, IDE, DYRK2, CEP57, ATF4, PPP2R5D, ECEL1,
GNPDA1, DDX5, BCL7A, PMAIP1, AKTIP, CCND3, SATB1
